# CPC014 HT29 6H-BRD-K52911425-10.0

Organism: Homo sapiens
Source: Enrichr library LINCS L1000 Chem Pert
Set type: genes differentially expressed after treatment with a drug or compound
Resource: https://clue.io/

Up-regulated or higher (36):
- DNAH6 (dynein axonemal heavy chain 6)
- CACNG4 (calcium voltage-gated channel auxiliary subunit gamma 4)
- ADA (adenosine deaminase)
- CCNA2 (cyclin A2)
- HK1 (hexokinase 1)
- NPHP4 (nephrocystin 4)
- CLEC4A (C-type lectin domain family 4 member A)
- MRPL12 (mitochondrial ribosomal protein L12)
- CALD1 (caldesmon 1)
- NPAS1 (neuronal PAS domain protein 1)
- WSB1 (WD repeat and SOCS box containing 1)
- ATP6V0A1 (ATPase H+ transporting V0 subunit a1)
- SPAG7 (sperm associated antigen 7)
- CCT6A (chaperonin containing TCP1 subunit 6A)
- GTF2H3 (general transcription factor IIH subunit 3)
- ARFGEF1 (ARF guanine nucleotide exchange factor 1)
- BIRC2 (baculoviral IAP repeat containing 2)
- CAPN1 (calpain 1)
- CAPN10 (calpain 10)
- LINC03124 (long independently transcribed non-coding RNA 3124)
- EBP (EBP cholestenol delta-isomerase)
- ALDOB (aldolase, fructose-bisphosphate B)
- HIGD1B (HIG1 hypoxia inducible domain family member 1B)
- ADCY3 (adenylate cyclase 3)
- GNAI2 (G protein subunit alpha i2)
- EIF4G3 (eukaryotic translation initiation factor 4 gamma 3)
- DUSP22 (dual specificity phosphatase 22)
- ATP2C1 (ATPase secretory pathway Ca2+ transporting 1)
- RECK (reversion inducing cysteine rich protein with kazal motifs)
- CRYZ (crystallin zeta)
- NOTCH1 (notch receptor 1)
- IDUA (alpha-L-iduronidase)
- MARK1 (microtubule affinity regulating kinase 1)
- TSKU (tsukushi, small leucine rich proteoglycan)
- NNT (nicotinamide nucleotide transhydrogenase)
- CYP1A2 (cytochrome P450 family 1 subfamily A member 2)

Down-regulated or lower (66):
AASS ABCC6 ABCF1 ABHD2 AGFG2 AIP AKR1B1 ALX3 ANXA11 ARF1 ARHGAP29 BBIP1 BMP1 BZW1 CCND2 CCPG1 CDH6 CEP290 CHI3L1 CHI3L2 CHMP6 CLPTM1 COBLL1 CSRNP2 CUL3
CYP27B1 DDX6 DICER1 DPP6 DSCC1 EDA EED FASLG FBXL18 FBXO9 FGFR2 FKBP4 FOXO1 FTCD G3BP1 GABRE GAD1 GAS2 GFRA2 GNA11 GRIA3 GRM2 GRN HLA-DRA HS3ST1
HTATSF1 IFNA2 IGFBP2 MACF1 MRPL19 NCK2 NUP133 PTK2B RXYLT1 SESN1 SH3BP5 SMNDC1 TCERG1 TNIP1 XPO7 ZNF586
